Organism: Homo sapiens
Source: Harmonizome dataset Tahoe Therapeutics Tahoe 100M Perturbation Atlas
Set type: drug perturbation
Association: gene-drug perturbation associations by differential expression of gene following drug perturbation
Measurement: gene expression by RNA-seq

Increased expression (100):
CXCL8 COL6A3 HSPA5 HSP90B1 FN1 SERPINE1 FNDC3B CALR ENO1 SPOCK1 HSP90AB1 SOD2 HIVEP2 PABPC1 CADM1 MYH9 ALCAM PPP1R15A CD44 PLOD2 CANX EEF2 LDHA P4HB NPM1
VEGFA HSP90AA1 PDIA3 HNRNPA2B1 ZSWIM6 KCNMA1 ZFAND3 ADM CDH13 CTNNA1 EXT1 TRIO NAP1L1 RAB2A COL1A2 TNFAIP3 SLC39A14 PDIA6 TFG NKAIN3 GOLGB1 RPS8 RPL23 TNIP1 ARRDC3
SP100 NAMPT SPTBN1 ARIH1 SPARC TRAM1 AHNAK ALKBH5 INHBA ZC3HAV1 JUN MYO10 GOLGA4 LAMC1 EIF1 IRF1 FBN1 ANXA2 GANAB JARID2 SPAG9 HNRNPU RPL7 UBR5 HYCC1
RPS6 HDAC9 ATP2B1 FMNL2 TPT1 POSTN B2M NAV2 DNAJA1 EEF1A1 RLF APP TM4SF1 PGM3 CLTC NFKB1 EIF4G1 PTK2 S100A9 HILPDA CSDE1 MLF1 IQGAP1 HYOU1 HNRNPA1

Decreased expression (100):
- IGFBP3 (insulin like growth factor binding protein 3)
- COL1A1 (collagen type I alpha 1 chain)
- TIMP3 (TIMP metallopeptidase inhibitor 3)
- ZBTB20 (zinc finger and BTB domain containing 20)
- PSD3 (pleckstrin and Sec7 domain containing 3)
- HMGA2 (high mobility group AT-hook 2)
- NDRG1 (N-myc downstream regulated 1)
- TPM4 (tropomyosin 4)
- GLIS3 (GLIS family zinc finger 3)
- MT1X (metallothionein 1X)
- TFPI (tissue factor pathway inhibitor)
- ADAMTS6 (ADAM metallopeptidase with thrombospondin type 1 motif 6)
- CAVIN1 (caveolae associated protein 1)
- DOCK5 (dedicator of cytokinesis 5)
- LOX (lysyl oxidase)
- DLG1 (discs large MAGUK scaffold protein 1)
- COL5A1 (collagen type V alpha 1 chain)
- STC1 (stanniocalcin 1)
- ZMYND8 (zinc finger MYND-type containing 8)
- SEMA5A (semaphorin 5A)
- MMP3 (matrix metallopeptidase 3)
- ACTG1 (actin gamma 1)
- LOXL2 (lysyl oxidase like 2)
- TRPS1 (transcriptional repressor GATA binding 1)
- WWTR1 (WW domain containing transcription regulator 1)
- TMSB10 (thymosin beta 10)
- SMYD3 (SET and MYND domain containing 3)
- ADAM12 (ADAM metallopeptidase domain 12)
- MARCKS (myristoylated alanine rich protein kinase C substrate)
- ANKH (ANKH inorganic pyrophosphate transport regulator)
- ERRFI1 (ERBB receptor feedback inhibitor 1)
- ITGA5 (integrin subunit alpha 5)
- KLF7 (KLF transcription factor 7)
- EGR1 (early growth response 1)
- CCDC91 (coiled-coil domain containing 91)
- SUPT3H (SPT3 homolog, SAGA and STAGA complex component)
- NRP1 (neuropilin 1)
- LOC112694756 (uncharaterized LOC112694756)
- SYNJ2 (synaptojanin 2)
- MAGI2 (membrane associated guanylate kinase, WW and PDZ domain containing 2)
- SBF2 (SET binding factor 2)
- PXDN (peroxidasin)
- BCAS3 (BCAS3 microtubule associated cell migration factor)
- GNAS (GNAS complex locus)
- HLA-B (major histocompatibility complex, class I, B)
- LMAN1 (lectin, mannose binding 1)
- SLC24A3 (solute carrier family 24 member 3)
- SGIP1 (SH3GL interacting endocytic adaptor 1)
- RUNX1 (RUNX family transcription factor 1)
- PLCB1 (phospholipase C beta 1)
- GAPDH (glyceraldehyde-3-phosphate dehydrogenase)
- VDAC1 (voltage dependent anion channel 1)
- BBS9 (Bardet-Biedl syndrome 9)
- EHD2 (EH domain containing 2)
- CYB5R3 (cytochrome b5 reductase 3)
- PHLDB2 (pleckstrin homology like domain family B member 2)
- TIMP1 (TIMP metallopeptidase inhibitor 1)
- BNC2 (basonuclin zinc finger protein 2)
- F3 (coagulation factor III, tissue factor)
- FBXO32 (F-box protein 32)
- CHD9 (chromodomain helicase DNA binding protein 9)
- NAV1 (neuron navigator 1)
- APOLD1 (apolipoprotein L domain containing 1)
- SORBS2 (sorbin and SH3 domain containing 2)
- PHLDA1 (pleckstrin homology like domain family A member 1)
- DPYD (dihydropyrimidine dehydrogenase)
- FTL (ferritin light chain)
- SLC25A36 (solute carrier family 25 member 36)
- ABCA1 (ATP binding cassette subfamily A member 1)
- SLC5A3 (solute carrier family 5 member 3)
- FAF1 (Fas associated factor 1)
- VCL (vinculin)
- ARL4C (ARF like GTPase 4C)
- TFDP2 (transcription factor Dp-2)
- ANAPC5 (anaphase promoting complex subunit 5)
- EIF4G3 (eukaryotic translation initiation factor 4 gamma 3)
- SH3PXD2B (SH3 and PX domains 2B)
- TPM1 (tropomyosin 1)
- HAS2 (hyaluronan synthase 2)
- TAPBP (TAP binding protein)
- TGFBI (transforming growth factor beta induced)
- DDX17 (DEAD-box helicase 17)
- ERGIC1 (endoplasmic reticulum-golgi intermediate compartment 1)
- TMSB4X (thymosin beta 4 X-linked)
- ARHGAP22 (Rho GTPase activating protein 22)
- PRR16 (proline rich 16)
- PRRX1 (paired related homeobox 1)
- DNAAF9 (dynein axonemal assembly factor 9)
- XPO7 (exportin 7)
- WDPCP (WD repeat containing planar cell polarity effector)
- AOPEP (aminopeptidase O (putative))
- PRELID2 (PRELI domain containing 2)
- C2CD2 (C2 calcium dependent domain containing 2)
- ITFG1 (integrin alpha FG-GAP repeat containing 1)
- LIMA1 (LIM domain and actin binding 1)
- TCF25 (TCF25 ribosome quality control complex subunit)
- EHBP1 (EH domain binding protein 1)
- EBF1 (EBF transcription factor 1)
- SIPA1L3 (signal induced proliferation associated 1 like 3)
- LASP1 (LIM and SH3 protein 1)

Set: EX229_HS-578T
EX229 perturbation in HS-578T cell line (Tahoe Therapeutics)
